Organism: Homo sapiens
Source: Enrichr library LINCS L1000 Chem Pert
Set type: genes differentially expressed after treatment with a drug or compound
Resource: https://clue.io/

Up-regulated or higher (30):
ACKR3, CCNG1, COMP, DCN, DNAJA3, ENPP1, FLRT2, GAS1, HMOX1, ID1, ITM2A, KDM3A, LUM, MAP7, METRN, MFAP5, NEFH, NME4, NUPR1, OGN, PSPH, PTPN13, SLC1A1, SOX4, STEAP1,
STX1A, TENT5A, TSPAN8, TUBB6, YBX3

Down-regulated or lower (66):
RRS1 C3 RGCC HILPDA DNAJC6 THBS1 EDN1 SRGN PFKFB3 ARHGDIB INHBB GADD45B AK4 CDC25A CADM1 FOLR1 CCND1 NEDD9 GSTA1 PHLDA1 CTSZ TSPAN7 CEMIP2 CXCL9 EPB41L3
LAMP3 VWF STC1 DKK1 SERPINB2 C1QA NOP16 PPM1B RRM2 CXCL11 DUSP14 GPRC5A SLC7A1 EREG SRSF2 CXCL10 NLRP2 FOSL1 EFEMP1 KPNA2 STXBP1 COQ8A DDIT4 ADM SNAP25
HCLS1 JMJD6 HSPA1A MAFF FABP6 STC2 PMAIP1 TNS3 YTHDF1 ENPP2 LAMA3 GNAI1 MAT2A CLIC5 PPIF PNMA2

Gene list: LJP006 HS578T 3H-GDC-0941-10
